Bromobenzene-439 mg/kg in CMC-Rat-Kidney-5d
Rattus norvegicus, Enrichr library DrugMatrix

Set type: genes differentially expressed in rat or human cells and tissues after a compound
Resource: https://ntp.niehs.nih.gov/drugmatrix/

Up-regulated or higher (310):
Aadat, Abcd3, Acaa1b, Ackr3, Acox1, Acsl3, Acta2, Adh1c, Agpat1, Ahcy, Ak4, Akr7a3, Alad, Amacr, Ankrd13c, Anp32a, Anpep, Anxa1, Aqp7, Arfgap3, Aspg, Atp1b1, Atp1b3, Atp5po, Atp6v0e2,
Banf1, Bbs2, Bckdhb, Bkgd, Bri3, Bsg, Bzw1, C10h5orf15, Calb1, Ccng1, Cd63, Cdc42, Cdip1, Cdkn1a, Cdo1, Ces1c, Cfl1, Chd1l, Chpt1, Cisd1, Cldn3, Clic4, Cndp1, Cnn3, Comt,
Cox7a2l, Cpd, Creg1, Creld2, Crem, Cryab, Crym, Cryz, Csad, Csde1, Csrp1, Cth, Cxcl10, Cycs, Cyp2c11, Cyp4a8, Dab2ip, Dao, Ddx6, Decr1, Dlat, Dnajb9, Dstn, Dusp7, Dynll1,
Echs1, Eci3, Ednrb, Eef1g, Eif3h, Eif5, Epcam, Ephx1, Eps8, Erp29, Etnk1, Fah, Fahd1, Fhl1, Fkbp5, Fmo3, Foxa3, Fth1, G6pd, Gadd45a, Gamt, Gatm, Gclm, Gfm1, Gldc,
Glod5, Glul, Gnai3, Gnb1, Gng13, Gnpnat1, Gpx3, Gramd1b, Grem1, Gss, Gsta2, Gstm1, Gsta3, Gstp1, Gstt3, H1f0, Haao, Hacl1, Hadh, Herpud1, Hibadh, HIST1H4B, Hmgn3, Hnmt, Hnrnpa1, Hnrnpf,
Hopx, Hpn, Hrg, Hsd17b12, Hspa5, Hspa8, Hspbp1, Hspe1, Idh3g, Idi1, Ifrd1, Inhbe, Isyna1, Ivns1abp, Khk, Kiaa1191, Klf9, Pnp, Kmo, Lamp1, Lamp2, Ldhb, Ldhd, LOC103690178, LOC120102456,
LOC685548, Lrpap1, Lypla1, Lypla2, Manf, Mapk6, Mapt, Mcl1, Mdh1, Me1, Mesd, Mgat3, Mgp, Mif, Mme, Mmp11, Mpst, Mrpl17, Mrpl27, Mrps12, Mrps31, Msmo1, Mtarc2, Mtpn, Nat8f3,
Ndel1, Ndfip1, Ndrg1, Ndufs7, Ndufv2, Nedd8, Nherf1, Nit1, Nlgn2, Nlrp6, Npm1, Nptxr, Nr1h4, Nsa2, Odc1, Osgin1, P4hb, Paics, Pcca, Pck1, Pdia3, Pdia4, Pecr, Pgk1, Pgrmc1,
Pld2, Pmvk, Pnrc1, Popdc2, Ppcs, Ppp1cc, Ppp2ca, Ppp2r1b, Prdx1, Prlr, Prom1, Prps1, Psma1, Psmc1, Psmc5, Pttg1ip, Pxmp4, Rab29, Rab5a, Rapgef5, Rbbp7, Rheb, Rhoa, Rida, Rin2,
Rmdn3, Rnf181, Rnh1, Rnls, Rpl10a, Rpl12, Rpl29, Rpl32, Rps10, Rps3a, Rps5, Rps6, Rps8, Rpsa, Sat2, Scamp1, Scn4a, Sdcbp, Sdhd, Sds, Sec11a, Selenop, Septin9, Serp1, Slc17a5,
Slc22a19, Slc22a2, Slc25a3, Slc25a33, Slc25a45, Slc27a2, Slc3a1, Slc4a4, Slc6a18, Slco1a1, Slco1a8, Smad4, Snw1, Snx5, Sod1, Spp1, Spsb1, Sptbn1, Srsf5, Stmn1, Stradb, Stt3b, Stx7, Sult1c2a, Tacr1,
Tcp1, Tfrc, Thnsl2, Tle5, Tmbim6, Tmed10, Tmed2, Tmem183a, Tmem252, Tmlhe, Tnfrsf12a, Top1, Tpm4, Tpst2, Tpt1, Trak1, Tram1, Tsc22d1, Tsc22d3, Txn1, Ube2b, Ubqln1, Ugdh, UGT1A6, Umod,
Upb1, Uso1, Usp2, Vamp2, Vmp1, Wdfy1, Ybx1, Yipf4, Zfp354a

Down-regulated or lower (290):
Abca2, Abhd17c, Acaa2, Acsm2, Acss2, Acy1, Adi1, Adora3, Adss2, Afg3l2, Agxt2, Akr1a1, Aldh3a2, Ammecr1l, Anapc4, Ankmy2, Ankrd10, Ankrd46, Apcs, Apoe, Arap1, Arf4, Arid2, Arl15, Arl2bp,
Aspa, Atp5f1d, Atp5mc1, Atp6ap2, Atp6v1c1, Atrnl1, Bmal1, Bnip3l, Btbd1, C13h1orf115, C18h18orf32, C1qbp, C5h1orf210, Ca3, Calml4, Cbx6, Ccl6, Ccni, Ccz1, Cd74, Cdh1, Cela1, Cggbp1, Chd4, Churc1,
Ciao2b, Cidea, Ckap5, Cln6, Clp1, Cltrn, Cmpk1, Cnpy3, Coa5, Col4a5, Copa, Copb2, Cops9, Cotl1, Cox14, Cox5a, Cox7b, Crocc, Crtap, Cstb, Ctsf, Ctsl, Cxxc5, Dcn, Dcxr,
Ddc, Defb1, Dgkg, Dio1, Dnaaf9, Dnpep, Dock8, Dpp7, Dram2, Dsp, Dus1l, Dusp11, Dync1i2, Dyrk2, Eef2, Ehd1, Eif4g2, Ermp1, Ethe1, Exosc5, Ezr, Fam76a, Fbln5, Fbp1, Fbxo9,
Fbxw11, Fhl2, Flna, Fn3k, Folr1, Furin, Fxyd2, G0s2, G3bp2, G6pc1, Gabarap, Gc, Gclc, Glb1, Gp2, Grhpr, Grn, Gspt1, Guk1, Hao2, Hbs1l, Higd2a, Hmga2, Hnrnpm, Hoga1,
Hsd11b2, Ibsp, Id3, Igfbp5, Igsf11, Inmt, Ip6k1, Kank1, Kat2b, Kctd6, Kgd4, Krt7, Lage3, Lamtor2, LOC100910973, LOC690109, Lrp2, Lsm14a, Ltbp4, Lyplal1, Lyz2, Maf, Maf1, Map4k3, Marchf6,
Marcks, Mat2b, Mavs, Mcee, Mgst1, Mpc1, Mrfap1, Mrpl15, Mrpl41, Mrps23, Mrps33, Mrps35, Mrps5, Msrb1, Myh9, Nap1l4, Ncbp1, Ndufa3, Ndufa5, Ndufb11, Ndufb8, Ndufs2, Necap1, Nedd4, Nek7,
Nfib, Nisch, Nme2, Notch2, Nr2f2, Nrep, Nsmaf, Nudt4, Nudt7, Oxsr1, Pabir1, Pacc1, Pah, Pan3, Parp16, Pbld1, Pcbp1, Pdcd6ip, Phb2, Plac8, Plcg1, Plpbp, Podxl, Ppfibp1, Prelid1,
Prkd3, Prph, Prr14l, Prss8, Psat1, Psmd3, Psme1, Psph, Ptcd3, PTHR1, Pyroxd2, Rab11b, Rab11fip5, Rbp1, Rere, Retsat, Rnf130, Rnps1, Rpl39, Rps11, Rps15, Rps17, Rps19, Rps20, RT1-Da,
Rufy1, Sdhb, Selenof, Selenow, Septin4, Sert1, Sf3b2, Shmt2, Skap2, Slc16a1, Slc22a18, Slc29a3, Slc37a4, Slc7a12, Smad5, Sostdc1, Sparc, Spp2, Srsf11, Strip1, Sub1, Sumo3, Sypl1, Tagln2, Tceal8,
Tceal9, Tff3, Tgm2, Timm13, Tln1, Tmed7, Tmem14c, Tmem176a, Tmem223, Tmem256, Tmem50a, Tomm22, Trappc12, Trim35, Tsen34, Tspan3, Txndc15, Txnip, Tyrobp, Uap1l1, Ubl3, Ucp1, Uqcrc2, Uqcrh, Use1,
Uty, Vdac2, Vdac3, Vegfa, Vezf1, Vkorc1, Vps29, Washc2c, Wbp2, Wdr83os, Xylb, Ypel3, Zfp36l1, Zfp36l2, Zfp644
